Organism: Homo sapiens
Source: Enrichr library LINCS L1000 Chem Pert
Set type: genes differentially expressed after treatment with a drug or compound
Resource: https://clue.io/

Up-regulated or higher (164):
VCAM1, NOX4, PSMG1, CLEC4A, NFIB, GOLGB1, CALU, NR4A3, ATAD2, PDE3B, DSTNP2, EDA, CLASP2, WSB1, BHLHE40, CBFA2T2, CFH, FOSL2, APOE, HACD3, NAXD, ESF1, CLCN7, L1CAM, PRPF4,
IGFBP6, DIMT1, EIF4B, AAK1, NR0B1, HDAC6, CDK2, CLPX, BHMT2, AKR1C2, CA4, FAM53C, SIGLEC8, FOXN3, DLEC1, COPS7B, EDEM2, LEPR, UBL4A, GAL, NFATC3, AMACR, ATXN2L, CCDC6, MLEC,
GPATCH1, GABRB2, MISP, LHX1, ALOX5AP, NOTCH1, CYP2R1, CFDP1, WASHC3, BAX, DSG2, LPAL2, CLTA, TRIM2, RASA1, MAB21L2, PLPBP, MIF, NPAT, ARHGAP6, PPFIBP1, DCN, GBE1, GTF3C2, CACNA1D,
LRRFIP2, ADAM23, SYNRG, CHM, SPICE1, HSPH1, FRS2, PSEN2, NR0B2, CDS2, CYTH1, CRISP1, PMAIP1, CYP39A1, CCNA2, AP1S1, PTK2B, NSUN5, LILRB3, CA12, CD2AP, MRPL12, ARHGAP28, CAPN10, ZWINT,
DTL, SMC1A, C6orf62, SRCAP, DLGAP4, FOXM1, ALDH7A1, NRF1, ENPP1, CIZ1, NUCB2, ARL6IP4, MAB21L1, ITGBL1, DBP, CD33, QTGAL, ARSD, TP53BP1, ERBB3, NRTN, HIGD1B, ELP4, RPL39L, CRK,
BMP2, KIAA0040, STK10, BATF, CCT6A, GPER1, ABCA1, CCR9, FAM182B, FZD9, CCDC144A, EI24, CTTN, OSGIN1, CXCL5, DNTTIP2, SYNGR3, CRH, OCM2, DNAJC9, NRSN2, ALDH3A1, CHRND, BTG4, GMNN,
CSF2RA, ADK, TCTA, TMEM177, ZXDB, LDLRAP1, CCND2, MTF2, COL1A1, CYP11B1, ABI2, PLS1, ANKMY1, SPAG7

Down-regulated or lower (154):
ABHD2, ACSBG1, ACTA2, ACTL7B, ADCY2, ADCY3, AGTR2, AIMP2, AKT1, ALG6, ANGPT2, ANXA11, AP1M2, AP2S1, AP3D1, APBB2, APC2, APEH, APOOL, ARF1, ARHGAP26, ARID5A, ASCC3, ASRGL1, ATF7IP,
ATG9A, BCLAF1, BCR, BLZF1, BPHL, BTC, BTD, BUB1, C2, C9, CADM1, CALM1, CAPZA2, CATSPERG, CBS, CCHCR1, CCL18, CCL5, CD7, CDC40, CDC73, CDKL1, CDKN2D, CEP135, CFLAR,
CHD7, CHL1, CHRNA4, CLEC4M, COL8A1, COL8A2, COLGALT2, CORIN, CREB3L1, CRLF2, CROCC, CTBS, CYP1A1, DCAF8, DDX49, DHRS2, DNAH17, DNAJC4, DOCK6, DRAM1, DSCR4, DTX3, EIF2S2, EIF3M, EIF4A1,
EPB41L2, ERBIN, EXT2, FADS3, FANCI, FASN, FASTKD1, FDFT1, FKBP1A, FRZB, GAPDH, GGA1, GMIP, GNG11, GNPDA1, H3C11, HGF, HHEX, HNRNPH2, IL21R, ITGB3BP, KCTD5, KLHL21, KRT12, KXD1,
LPGAT1, LYRM1, MAIP1, ME2, MNAT1, MPP3, MROH9, MVB12B, MYBL2, MYO1F, NALF2, NPEPL1, NUP133, PCLAF, PDE4DIP, PLXNA1, POLG2, PPP1R14B, PPP2R3C, PRB1, PSMC4, PSMC6, PTGS1, PTPN1, PVRIG,
RAB11B, REEP4, REX1BD, RFC2, RGS2, RITA1, RPA1, RPL18, RPP38, RREB1, SIKE1, SIRT5, SLC22A1, SLC35F2, SLC5A6, SOX11, SPDL1, SPINK2, SSBP2, SSTR3, TAFAZZIN, THAP11, TMEM242, TOP2A, TOX4,
TSPAN3, UBE3C, XBP1, YJU2

Gene set: CPC006 HA1E 24H-ku 0060648 trihydrochloride-10.0
